Gene list: CPC012 MCF7 24H-st056792-10.0
Species: Homo sapiens
Database: Enrichr library LINCS L1000 Chem Pert
Set type: genes differentially expressed after treatment with a drug or compound
Resource: https://clue.io/

Up-regulated or higher (140):
AASS, ABCA1, ABCA5, ABCA6, ABCC6, ACTG1, ADAM23, ADCY2, ANKRA2, ANKRD12, ANKRD17, ANXA2P1, AOX1, APOA1, APOE, ARHGEF10, ARHGEF3, ARHGEF5, ARID1A, ASB4, ASIC2, ASRGL1, BAP1, BCR, BDH2,
BIRC2, BNC2, BTN2A2, CACNA1D, CACNA1F, CAPG, CAPRIN1, CCL25, CCNB1, CCR9, CD81, CDHR1, CEP72, CFH, CLN3, COBL, COL1A1, COL8A2, CRBN, CRYZ, CT62, CTAGE11P, CTBP2, CXCL10, CYLD,
CYP3A43, DBH, DCTD, DDX18, DEXI, DICER1, DSG2, DTL, DTNA, EDEM3, ELAC2, ENDOU, EP300, EPHA3, ERBB3, ERLIN1, ESD, EXOG, F13B, FAM234B, FAM53C, FDFT1, FHIP2B, GADD45A, GBX2,
GHR, GNAI3, GOLGA2, GSTM1, GTF2H3, GUCY1B1, GUCY1B2, HAVCR1, HCRT, HEBP1, HIGD1A, HLF, HLTF, HNF4A, HNRNPH2, HSPA13, HSPH1, IFT122, ITGB3, KCNK7, KNL1, LMO4, LOXL1, LSM14A, MAIP1,
MCOLN1, MELK, MPC2, MPIG6B, MYCBP, NCR3, NKAPD1, NOSIP, NPAS1, NQO2, NR2F6, NUDT7, NUSAP1, OAT, PKP3, PLEC, PLXNA1, PMM2, PNLIPRP2, PNP, PTGES, PTK2B, RAD50, RFX1, RHOV,
SH3BP5, SLC25A14, SLC35F6, SMC1A, SPEN, ST3GAL6, SYNGR3, TAF1A, TBC1D9B, TLCD3A, UBQLN2, VWA7, ZWINT, ZXDB, ZXDC

Down-regulated or lower (225):
PSME2 ATP2A3 ALAD KIFBP H2AZ2 IL1R1 ACTR5 MYL9 ATP8B2 CAPN3 ZNHIT3 QKI CDC16 NENF ACTG1 EPAS1 FERMT2 H2BC5 RRN3 CD7 FUBP1 TGFBR2 C2CD2 DDX27 CLEC5A
ASB4 ACTB GK DNASE2 CDC25A ETF1 ITPR1 PSMB10 ACTA1 LAGE3 KLF15 CAPRIN1 ABHD6 TPD52L2 FRAT2 ALPG ARMC8 FOLH1 POP4 PEX11A NRP1 DUSP3 LRRC41 GPR25 CACNG1
ANKRD2 FBXO11 TM9SF1 ARAP2 ASTN1 TRAM2 BCL6 ACOT13 CENPA CHD3 BTN3A1 ZNHIT6 FBXW4P1 LSR CYP2D6 ARL1 ASMT ELAVL1 APAF1 IFFO1 LAMP1 DCAKD ELF4 ASB1 COX7A2
TFDP1 EED COA1 BAD GPATCH3 ARL6IP4 EEF1D CD86 CXCL2 ANKHD1 WSB1 CD47 ZNHIT2 ATP5MJ ADI1 CCDC85B AASDHPPT DNAH17 ARHGAP35 TAX1BP1 ARHGEF10 CRYBB1 ARAP3 LBR CCL22
EIF4G1 TIMM17B LRCH1 KRT8P12 GPR161 ANKRD27 ANKRD13C-DT COL5A1 PIP4K2B CACYBP TRPM3 ALDH3B1 PIGB CAPN6 NR4A3 DECR2 FLAD1 CDK16 IKBKE CDC14B TBC1D31 DEGS1 GRK3 ELMO1 RAB31
GMPR2 CAPNS1 LINC01565 CDH18 GTF2A1 HNRNPC GUCA2B ZC2HC1C CD24 FUT2 GPLD1 CASP10 FGF18 CLDN9 MTCL1 HROB CACNG2 CAPN9 MIF AP4S1 GFI1B DICER1 DNAJC4 ARHGDIB MSH6
ANKRD36BP2 CD80 IGSF3 DYNLL1 ADGRB3 IFT81 ADD3 CNOT4 STAT5B ANKRD49 LPCAT4 GNB3 GORASP2 BCKDHB IL6ST RPA3 CD84 DBN1 DSP COL4A6 FOXG1 RPS6KA1 ZNF79 NRCAM H2AC8
EFCAB14 COX7B TRAPPC6A GPM6A RPAIN ANK2 ATP6V1D EFCAB11 CDKL5 APPBP2 OXCT1 DUSP7 PPP1R13B ADAM5 EFNA4 UFM1 EID1 SACK1E FTSJ1 ADCY1 CNIH1 FRAT1 CDC14A ATP9A GAR1
GABRA5 GABRG2 ELK4 ARSB AMD1 PAFAH1B3 CBLB ZNF10 BCLAF1 FXYD3 CLN3 CLIC4 CHRNA4 DAXX CHD4 GUCY1A2 DIMT1 ARHGEF40 AMH IMPDH1 DOK4 ABHD2 KCNK15 CES3 NRIP3
